Organism: Homo sapiens
Source: Harmonizome dataset Tahoe Therapeutics Tahoe 100M Perturbation Atlas
Set type: drug perturbation
Association: gene-drug perturbation associations by differential expression of gene following drug perturbation
Measurement: gene expression by RNA-seq

Increased expression (100):
- SPTBN1 (spectrin beta, non-erythrocytic 1)
- LMO7 (LIM domain 7)
- HSP90B1 (heat shock protein 90 beta family member 1)
- B4GALT5 (beta-1,4-galactosyltransferase 5)
- MGAT5 (alpha-1,6-mannosylglycoprotein 6-beta-N-acetylglucosaminyltransferase)
- LRCH1 (leucine rich repeats and calponin homology domain containing 1)
- TOP2A (DNA topoisomerase II alpha)
- MACC1 (MET transcriptional regulator MACC1)
- PTBP3 (polypyrimidine tract binding protein 3)
- FNIP1 (folliculin interacting protein 1)
- HSPA5 (heat shock protein family A (Hsp70) member 5)
- DSPP (dentin sialophosphoprotein)
- DNAJC3 (DnaJ heat shock protein family (Hsp40) member C3)
- PRELID2 (PRELI domain containing 2)
- IFNGR1 (interferon gamma receptor 1)
- BTBD9 (BTB domain containing 9)
- AHNAK (AHNAK nucleoprotein)
- CLTC (clathrin heavy chain)
- TBL1XR1 (TBL1X/Y related 1)
- SBF2 (SET binding factor 2)
- RHOBTB3 (Rho related BTB domain containing 3)
- STK24 (serine/threonine kinase 24)
- MEIS2 (Meis homeobox 2)
- PTEN (phosphatase and tensin homolog)
- BCLAF1 (BCL2 associated transcription factor 1)
- EPS8 (EGFR pathway substrate 8, signaling adaptor)
- SERINC5 (serine incorporator 5)
- ERRFI1 (ERBB receptor feedback inhibitor 1)
- UBC (ubiquitin C)
- YWHAZ (tyrosine 3-monooxygenase/tryptophan 5-monooxygenase activation protein zeta)
- PGK1 (phosphoglycerate kinase 1)
- ARL6IP1 (ARL6 interacting reticulophagy regulator 1)
- ACTR3 (actin related protein 3)
- PAN3 (poly(A) specific ribonuclease subunit PAN3)
- ABHD2 (abhydrolase domain containing 2, acylglycerol lipase)
- TMEM51 (transmembrane protein 51)
- ANLN (anillin, actin binding protein)
- KMT2C (lysine methyltransferase 2C)
- NAMPT (nicotinamide phosphoribosyltransferase)
- RNF43 (ring finger protein 43)
- P4HA1 (prolyl 4-hydroxylase subunit alpha 1)
- CUL3 (cullin 3)
- KLF5 (KLF transcription factor 5)
- UBR2 (ubiquitin protein ligase E3 component n-recognin 2)
- SREBF2 (sterol regulatory element binding transcription factor 2)
- FAT1 (FAT atypical cadherin 1)
- PLOD2 (procollagen-lysine,2-oxoglutarate 5-dioxygenase 2)
- DDX5 (DEAD-box helicase 5)
- AKAP13 (A-kinase anchoring protein 13)
- PPARGC1A (PPARG coactivator 1 alpha)
- HNRNPA2B1 (heterogeneous nuclear ribonucleoprotein A2/B1)
- HELZ (helicase with zinc finger)
- TCF7L2 (transcription factor 7 like 2)
- USP9X (ubiquitin specific peptidase 9 X-linked)
- TMPRSS4 (transmembrane serine protease 4)
- EIF4G2 (eukaryotic translation initiation factor 4 gamma 2)
- SMYD3 (SET and MYND domain containing 3)
- B3GNT5 (UDP-GlcNAc:betaGal beta-1,3-N-acetylglucosaminyltransferase 5)
- NRIP1 (nuclear receptor interacting protein 1)
- GLG1 (golgi glycoprotein 1)
- CENPF (centromere protein F)
- SCFD1 (sec1 family domain containing 1)
- DYRK1A (dual specificity tyrosine phosphorylation regulated kinase 1A)
- PDZD8 (PDZ domain containing 8)
- PICALM (phosphatidylinositol binding clathrin assembly protein)
- FNDC3A (fibronectin type III domain containing 3A)
- DSCAM (DS cell adhesion molecule)
- PDIA3 (protein disulfide isomerase family A member 3)
- ERBB3 (erb-b2 receptor tyrosine kinase 3)
- ESRP1 (epithelial splicing regulatory protein 1)
- AKAP11 (A-kinase anchoring protein 11)
- KDM3A (lysine demethylase 3A)
- FHIP1A (FHF complex subunit HOOK interacting protein 1A)
- SIPA1L2 (signal induced proliferation associated 1 like 2)
- TBPL1 (TATA-box binding protein like 1)
- MARCHF6 (membrane associated ring-CH-type finger 6)
- KCNK1 (potassium two pore domain channel subfamily K member 1)
- YTHDC1 (YTH N6-methyladenosine RNA binding protein C1)
- PCCA (propionyl-CoA carboxylase subunit alpha)
- ERC2 (ELKS/RAB6-interacting/CAST family member 2)
- CMPK1 (cytidine/uridine monophosphate kinase 1)
- HS2ST1 (heparan sulfate 2-O-sulfotransferase 1)
- UBE2H (ubiquitin conjugating enzyme E2 H)
- PDE8A (phosphodiesterase 8A)
- TMED10 (transmembrane p24 trafficking protein 10)
- TRPM7 (transient receptor potential cation channel subfamily M member 7)
- PTPN12 (protein tyrosine phosphatase non-receptor type 12)
- CCNL1 (cyclin L1)
- TAOK1 (TAO kinase 1)
- HYOU1 (hypoxia up-regulated 1)
- ANO6 (anoctamin 6)
- NCOR1 (nuclear receptor corepressor 1)
- HNRNPA1 (heterogeneous nuclear ribonucleoprotein A1)
- TJP2 (tight junction protein 2)
- MKI67 (marker of proliferation Ki-67)
- DNAJC7 (DnaJ heat shock protein family (Hsp40) member C7)
- ELF3 (E74 like ETS transcription factor 3)
- EREG (epiregulin)
- JUN (Jun proto-oncogene, AP-1 transcription factor subunit)
- FNDC3B (fibronectin type III domain containing 3B)

Decreased expression (100):
- TPT1 (tumor protein, translationally-controlled 1)
- B2M (beta-2-microglobulin)
- LCN2 (lipocalin 2)
- EPSTI1 (epithelial stromal interaction 1)
- RNF213 (ring finger protein 213)
- CHST11 (carbohydrate sulfotransferase 11)
- LYZ (lysozyme)
- TMSB10 (thymosin beta 10)
- FTL (ferritin light chain)
- MX2 (MX dynamin like GTPase 2)
- GMDS (GDP-mannose 4,6-dehydratase)
- GCLC (glutamate-cysteine ligase catalytic subunit)
- SP100 (SP100 nuclear body protein)
- RPL34 (ribosomal protein L34)
- RPL35A (ribosomal protein L35a)
- EGR1 (early growth response 1)
- INTS6 (integrator complex subunit 6)
- PTMA (prothymosin alpha)
- RPL23 (ribosomal protein L23)
- STAT1 (signal transducer and activator of transcription 1)
- RABGAP1L (RAB GTPase activating protein 1 like)
- IFIT3 (interferon induced protein with tetratricopeptide repeats 3)
- ACTG1 (actin gamma 1)
- GAPDH (glyceraldehyde-3-phosphate dehydrogenase)
- IFI27 (interferon alpha inducible protein 27)
- RIGI (RNA sensor RIG-I)
- NPSR1 (neuropeptide S receptor 1)
- XAF1 (XIAP associated factor 1)
- MPHOSPH8 (M-phase phosphoprotein 8)
- PLA2G2A (phospholipase A2 group IIA)
- RSAD2 (radical S-adenosyl methionine domain containing 2)
- IGFBP3 (insulin like growth factor binding protein 3)
- IFI6 (interferon alpha inducible protein 6)
- RPS19 (ribosomal protein S19)
- DDX60L (DExD/H-box 60 like)
- RPLP1 (ribosomal protein lateral stalk subunit P1)
- RPS8 (ribosomal protein S8)
- ANXA2 (annexin A2)
- RPS27 (ribosomal protein S27)
- MX1 (MX dynamin like GTPase 1)
- DNAJC15 (DnaJ heat shock protein family (Hsp40) member C15)
- MT2A (metallothionein 2A)
- RPS6 (ribosomal protein S6)
- UQCRB (ubiquinol-cytochrome c reductase binding protein)
- RPS12 (ribosomal protein S12)
- NT5C3A (5'-nucleotidase, cytosolic IIIA)
- RPL13A (ribosomal protein L13a)
- CSTB (cystatin B)
- RBCK1 (RANBP2-type and C3HC4-type zinc finger containing 1)
- STS (steroid sulfatase)
- HCN1 (hyperpolarization activated cyclic nucleotide gated potassium channel 1)
- PLSCR1 (phospholipid scramblase 1)
- RPL30 (ribosomal protein L30)
- RPS24 (ribosomal protein S24)
- TSHZ2 (teashirt zinc finger homeobox 2)
- YWHAB (tyrosine 3-monooxygenase/tryptophan 5-monooxygenase activation protein beta)
- RPS3 (ribosomal protein S3)
- IFIT2 (interferon induced protein with tetratricopeptide repeats 2)
- RACK1 (receptor for activated C kinase 1)
- ATF4 (activating transcription factor 4)
- RPS29 (ribosomal protein S29)
- SSH2 (slingshot protein phosphatase 2)
- OAS1 (2'-5'-oligoadenylate synthetase 1)
- RPL28 (ribosomal protein L28)
- EIF2S2 (eukaryotic translation initiation factor 2 subunit beta)
- MAML2 (mastermind like transcriptional coactivator 2)
- IFITM3 (interferon induced transmembrane protein 3)
- HSP90AA1 (heat shock protein 90 alpha family class A member 1)
- PTPRF (protein tyrosine phosphatase receptor type F)
- RPL19 (ribosomal protein L19)
- RPL36A (ribosomal protein L36a)
- RPS17 (ribosomal protein S17)
- SAMD9 (sterile alpha motif domain containing 9)
- MUC20 (mucin 20, cell surface associated)
- IER3 (immediate early response 3)
- FDPS (farnesyl diphosphate synthase)
- PARP14 (poly(ADP-ribose) polymerase family member 14)
- C6orf132 (chromosome 6 open reading frame 132)
- IRS2 (insulin receptor substrate 2)
- S100A9 (S100 calcium binding protein A9)
- TAOK3 (TAO kinase 3)
- RPS14 (ribosomal protein S14)
- PLSCR2 (phospholipid scramblase 2)
- PDLIM5 (PDZ and LIM domain 5)
- TPI1 (triosephosphate isomerase 1)
- RPS25 (ribosomal protein S25)
- ARFGEF2 (ARF guanine nucleotide exchange factor 2)
- TRIM56 (tripartite motif containing 56)
- OAS2 (2'-5'-oligoadenylate synthetase 2)
- FOSL1 (FOS like 1, AP-1 transcription factor subunit)
- POMP (proteasome maturation protein)
- RPL38 (ribosomal protein L38)
- RPS21 (ribosomal protein S21)
- GOLGB1 (golgin B1)
- CST3 (cystatin C)
- SCARB1 (scavenger receptor class B member 1)
- TBC1D22A (TBC1 domain family member 22A)
- HMGB1 (high mobility group box 1)
- LAP3 (leucine aminopeptidase 3)
- S100A11 (S100 calcium binding protein A11)

Gene set: Idoxuridine_COLO 205
Idoxuridine perturbation in COLO 205 cell line (Tahoe Therapeutics)
